# GSE162892 3 V 1 ISOX HUMAN

Organism: Homo sapiens
Source: Enrichr library RummaGEO DrugPerturbations 2025
Set type: genes differentially expressed after treatment with a drug or compound
Resource: https://rummageo.com/

Up-regulated or higher (666):
RUNX1T1, COL3A1, GHR, TM9SF2, CPT1A, GPM6A, RIOK3, CCT6B, KCTD16, CENPB, LOX, ITGB5, TGOLN2, TM9SF4, OSGIN2, EPDR1, C1QTNF5, PRKAR1B, ATG14, GOLM2, GNA11, HCCS, BTG2, KRTAP11-1, MTMR3,
FZD6, TMEM217B, TLCD2, PPP3CA, ICE1, TSPYL4, SCG2, CD44, LAPTM4A, RWDD2B, TOR1B, SAMTOR, NOS1AP, SYNE3, ARSJ, PLTP, TMEM167B, TCEAL6, HACD2, HLF, UAP1, LRRC27, KCND3, RAB12, LINGO2,
HLA-B, GSDME, MALL, MOXD1, FBF1, AKR1B10, PNMA8A, METAP1, QNG1, ERAP2, HLA-A, PPM1M, VEGFC, DNM3, TMEM64, ETF1, SYNE1, FEM1B, BLCAP, RASA4, C1R, TSPAN9, OR2L5, CTIF, FBXO32,
SPEG, TRIB3, UBA7, EPHA3, CNTN1, ABCA8, FBXO31, SHISAL1, CYYR1, WFDC3, ITGA10, RBCK1, SLC46A3, SLC35C1, CCL26, SUMF1, C6orf89, MLC1, CLMN, ARB2A, WWTR1, GNPDA2, ZHX3, PPP2R3A, MYH16,
UBE2D4, RABGEF1, PIK3IP1, INKA2, TRAK2, GLTP, PAWR, SEL1L, ZNF804A, SYTL2, CNNM1, TANK, PLCXD2, MICOS10-NBL1, FAM171B, NCEH1, SEC61A1, TGFB3, NUMBL, CSAD, ADCY10, HM13, LYRM9, ARFRP1, CYLD,
FRRS1L, TCP11L2, VPREB3, OSBP2, ADAM9, NUPR1, MAP1LC3B, SMIM44, EPS15, EOLA2, AK5, PFKFB2, MAN2C1, CACNB1, PTTG1IP, ISLR2, CDKN2A, TMBIM6, PCDHA6, STK32B, ZNF229, MSN, SMAD1, TMEM43, FAM90A24,
CYB561, TAPT1, HCN2, P4HA2, SLC6A17, ADGRG1, STAT1, PLXNB2, IGFBP3, SLC22A3, PELI1, CALCRL, MAN1B1, HCFC2, EVA1C, SH3GLB1, LRRC7, DAB2, CHRFAM7A, PTPN14, RAB11FIP5, RAB43, ADAMTS1, DOP1A, PLPPR2,
CEMP1, DLG1, RTN1, ARRDC4, GREM1, MOK, BORCS7, HNF1B, CDC37L1, CLIP1, ZNF880, TP53INP1, CHPF, SAMD9L, EPB41L3, MFAP4, BTN3A3, INSYN1, LIN7A, INHA, OR2L13, KDELR2, NUDT4B, B4GALT2, FGF13,
GRM4, SGCB, WIPI2, SIL1, MOGAT2, FBN1, CDC42EP1, FTL, ATP2B1, TCEA3, ITM2B, GBE1, CDK14, PCSK1N, ZNF469, LARP6, GTF2IRD2B, PLA2G15, DPF3, FUOM, FYCO1, SLC39A7, RORA, LRP10, PI4KB,
GALNT9, BACE2, DKK3, PHEX, RNF11, ZBTB7A, SLC25A37, LGALS3BP, UBE2H, RSPH1, GOLGA8B, TSPO, POLR2J2, RAB3GAP1, APCDD1L, CTSH, SPPL2A, HTR2B, POFUT1, KCTD4, ZBTB4, SBDS, TMED10, SPARC, VASN,
TMEM230, GOSR2, CMBL, ZMAT3, SLC40A1, PXDC1, UCN, CGREF1, TMEM200A, HDLBP, NLRC5, ZNF699, FBLL1, SORCS2, DACT1, TTC1, TMEM127, TSPYL1, LRRC32, LRP1B, UBE2E2, MYO1E, MYO15B, DYNLT3, C2orf66,
LCAT, AIG1, CYB561A3, JUND, SPCS3, ZNF429, ANKRD13A, STX1A, EDIL3, RETREG2, USP9Y, NCDN, GDF5, PNPLA2, GDF15, ZNF224, ENHO, PCDHA10, CCPG1, SEC24D, EFEMP2, LAMC2, MED13, SERINC1, ENTPD3,
SPDYE18, COL10A1, HBP1, RNF187, FOXL1, LAMP1, NF2, TEAD1, PER3, PLA1A, SLC39A13, AHR, ANK3, COL1A2, SMARCD3, TBC1D3I, SNX11, ANXA4, DDX3Y, TRAM1, PDCD1LG2, ZNF154, GALNT17, FAM20C, PCDHB8,
PSMB9, MT1E, PIGZ, KYAT3, CRHBP, TMEM47, PSD2, TMEM80, KIAA0513, RIPOR1, ZNF736, NME3, CDPF1, RAB30, CTSO, ATP6V1A, PIK3R3, TXNIP, SLC43A2, SEPTIN5, VMO1, THSD1, SLC7A4, PPP1R3C, ZNF239,
RHBDL1, CCDC106, DGKI, PANX2, PDRG1, HOXB4, KCTD7, ADGRA1, SLFN5, ARFIP2, NRSN1, TK2, CEBPZOS, KIF5A, CRH, C1D, FGFR1, NLGN4Y, SPTBN1, ZNF805, LRRN4CL, DOCK9, RIPOR2, PLPP5, CACNA1C,
SP140L, ANGPTL8, AOX1, PCDH10, SLC38A10, CEMIP, GNG12, NFIX, ZNF449, RASGRF2, PARD3B, PIANP, GLIS2, TFPI, FBXL3, CLN5, TBC1D3D, MARCHF1, RAB40B, DNAH7, LTBP3, SLC25A16, NMI, ARL16, COLEC12,
KCNN4, FOXD4L1, GJA3, ARHGEF35, NAP1L3, TMEM221, TIMP2, EVA1A, ANGPTL4, PIGV, ADAMTS14, NFE2L1, VLDLR, CYB5R3, CACNA1G, MKX, SULT4A1, SPOCK3, RPS4Y1, BTN2A2, NRBF2, OSBP, DCUN1D2, ABHD4, BMAL1,
FIBCD1, NRG1, DNAI7, PLSCR3, MOCOS, ZFY, TRMT61A, B4GALT1, SLC25A2, RNASE4, COMMD7, EPGN, KDM4A, ALKBH8, ITGB4, RTN4, SLC30A8, OR11G2, EVI5L, PXK, FNDC4, SULT1E1, MYO1B, ORMDL3, KCNMA1,
TNFRSF10D, IFI44, PITPNM3, GAS6, CCL28, SHFL, TSC22D3, WNT5B, ATL1, DNAJC12, CHST7, ZNF436, GPER1, HSPA12B, ZNF285, POSTN, FOXO3, CAMK2B, THNSL2, ZBED2, FNDC10, MANEAL, NAT16, PEX3, ATOSA,
C1orf216, KCNC4, EPHA4, KDM5D, C11orf87, PPDPF, SLC26A7, CCDC85B, WDR47, DMGDH, BHLHA15, TMEM255B, SLC9A9, CINP, ATP10A, CHPF2, OSCAR, MAGED1, CCDC71L, UBXN6, RCOR3, TBX18, RTL8B, ZDBF2, MAP1B,
DPYSL3, AFF3, ZNF365, FRMD6, SERPINH1, SPATA31H1, CSGALNACT2, BCL2L1, OLFML2B, MT2A, TMEM175, SP8, PRR16, MBNL1, CXCL12, ELFN2, CFAP97, LHPP, DDAH1, NR3C2, HECW2, PLEC, SCARF2, PSMB8, INA,
SH3BP5, KIDINS220, GCLM, ITIH5, SCAF1, NABP1, ZNF432, BTN3A1, CAV2, SUSD6, ZBTB47, FNDC1, UBE2Z, EHD2, IRAK1, SPATA18, PPIA, LANCL2, SCN9A, PIGK, TMSB4Y, HERPUD1, TLE5, TNFRSF12A, NIBAN1,
P2RX6, B3GNT9, ZC3H6, PIAS3, PAFAH1B1, TEF, OGA, PRKG1, SEPTIN11, TRAPPC13, FSTL3, RMDN1, GFPT1, CCDC80, MGAT5B, POFUT2, MFSD1, CACNA2D1, NTNG2, NACC2, SMARCA2, OGDHL, DPYD, RARA, PICALM,
USP40, TMEM35A, COPZ2, NAALADL2, ADAM12, AHRR, IDUA, DOCK10, COL17A1, PIP4K2A, PLAAT5, CILK1, B4GALNT1, UCHL3, ZYX, EPSTI1, SERPINE1, L3HYPDH, ACE, NTN1, SLC39A9, ACVR1, CACUL1, RAMP3, MAN2B2,
SSR1, HSPA1A, ZMYND15, RERG, P4HA3, SPATA46, FOXN3, CCDC122, ZNFX1, TBCEL, GLRX, PLCB1, EEF2K, SLC1A3, GATD1, TPST2, GPR176, CCDC152, RNF103, CALCOCO1, LFNG, SP100, C1S, CYP2E1, TAFA5,
HKDC1, CRACDL, CKB, ITGA11, EIF1AY, HS6ST2, HSPB3, GNA14, DYSF, BTBD9, MRTFA, SLC15A2, FAM133A, BBC3, EEF2, ANXA2, KCNA1, ZNF677, CA12, HYI, PIWIL2, NIPAL3, TAF13, HLA-C, MMP14,
PKIB, KIF3B, TUFT1, ADM, NF1, PIK3R2, FRMD5, GAREM2, HLA-F, PTN, DAW1, TRIM22, TSPYL2, GXYLT2, PPP1R18, JHY

Down-regulated or lower (1088):
STS, VAX1, PIR, UBAP2, PGA5, PRMT2IP, DCLRE1A, SMNDC1, PHACTR3, CLN6, PRPSAP2, ODF2, GXYLT1, SRGAP2, SLC25A24, SACK1D, UBE2D3, RAVER2, NR6A1, NFYB, KIF18A, NKD2, SATB1, ARHGEF39, ABHD12,
KIF25, KCNK5, NRIP1, EIF2S3, TMPO, HIC2, HSPE1, PBX2, GPR50, CDC6, ZNF718, IPO7, HSPA8, PDS5A, GLRX3, SNU13, TUBB3, GREB1, EYA2, MMS22L, SYAP1, TRAPPC2, ZNF681, TCOF1, GLMN,
UBQLN4, RANGAP1, CCNA2, U2AF1L4, CHAF1A, TYRO3, PRKDC, PRPF4, REM2, CUL1, FBLN1, MELK, HMGB1, POLD1, PLCXD1, NARS2, IGF1R, AASDHPPT, PBK, REC8, LMNB2, VAT1, ZNF704, HMBS, B3GNT8,
TMEM200B, HID1, TIMM17B, ACVR2B, GLUL, SLC6A14, CCDC88A, GINS4, TRABD2A, SRPK1, NUP160, IL1R1, VDAC3, EFR3B, CEP131, CDT1, TMEM176B, DAGLA, PTPN6, COMMD4, GLI2, UBE2S, EIF3C, ZNF486, ADH1B,
DLGAP5, TBCD, ANP32E, PDPK1, IGDCC3, DDX1, FJX1, SGO2, SDF2L1, EIF4A3, SLC25A11, MS4A6A, TFPI2, PAICS, GRIPAP1, SEPTIN9, XKR5, AARS2, SPAG5, COASY, OLIG1, N4BP2, SLC12A7, SUDS3, ASCC1,
ASB9, SLC35A2, PTHLH, RACGAP1, SSX1, C18orf54, TRPV6, MICAL1, FGFBP3, DZIP3, NEK2, CDKN1C, RAD54L, ROCK2, MIIP, NIF3L1, S1PR5, ARHGEF16, PHB2, CKAP5, SLC38A1, TACC3, KREMEN2, GRIP2, FARP1,
TRIM4, PRPF8, SOX10, WDHD1, LMX1A, SLC2A4, KIF4A, CNTLN, DBI, PLPBP, RBM14-RBM4, HNRNPU, FBF1, ACTC1, PTMA, ZNF471, MED12, SASS6, G2E3, CREB3L2, ZNF738, KIF26A, TMEM169, ARHGDIB, HABP4,
NOP56, FGFR3, PNPLA4, DNA2, RASSF4, DEPDC1, PLEKHG6, CTPS2, ZNF730, POLE, ATPSCKMT, GPR12, SPINDOC, ERICH5, KDM6A, RESF1, LCN9, LRCH2, PRIM1, DARS2, SELPLG, BAZ1A, KIF23, TMC6, KIFC1,
ARID3B, EIF1AX, SGO1, PCDH1, FSTL4, ESPL1, NUP62, NUP205, SLAMF6, BRPF3, DLAT, CHD8, ALG13, MEOX1, ATP6V0A4, PLK1, UBALD2, INSC, GULP1, OPN3, ZNF518A, EXOC6, SKA1, CNOT9, UBA1,
PSG2, FIRRM, NUP35, UNG, TNFSF8, FBXO16, LHX1, RAN, SKA3, ETNK1, DIS3L2, TRAIP, SAC3D1, TNFRSF11A, SYN3, LARGE1, ANGPTL1, DDX39A, PARP1, TMPRSS11B, GTPBP3, RTRAF, MCM3, ARSI, RNASEH2A,
CARHSP1, ICAM1, LIN9, SLAMF9, CCNB2, SPSB1, RCC2, ZMYM3, APOO, GYPE, CEP78, VRK1, CYBA, TADA1, OR52E4, ASAP2, LAMA1, MUSK, NUP107, XRCC2, SUFU, FANCE, HNRNPH1, CDH19, ADARB2,
ZP3, ERVMER34-1, NDOR1, AGO2, FBP1, RLBP1, LRRC45, TBC1D3I, SFPQ, GINS2, PIF1, GSTM4, SPACA6, ZFHX2, CBX5, YARS2, PAFAH1B3, SIK3, SNRPD2, TRIM28, RADX, SIK2, LIN28B, RAD51, LEF1,
AMER2, FYB1, CRYBG2, SERPINB9, KIF20B, ANLN, KLHL20, TGIF1, SEMA4C, CDKN3, SALL3, TUBB4B, TSPAN15, DHDDS, GTF3C6, OFD1, RPA3, DPP3, H1-4, HMGB3, POLA1, XRCC5, KL, NEMP1, H2AZ1,
GINS1, BUB1B, MYRF, KDM6B, KNSTRN, PMP2, KIF11, HMGN3, GPR65, CACYBP, RFTN2, PLS1, PLA2G4B, POLE2, EEF1E1, IL1R2, NUP214, MPHOSPH9, TIPE1, SPC25, GART, MCM4, FARP2, ATP7B, RTKN2,
RBBP7, TTF2, CCR9, HMMR, CDK16, ELOVL7, PECR, NTHL1, ITPRIPL1, DBF4, ZFX, RPS6KA1, RHOH, TMEM135, SLC35D2, RSPO1, CKAP2L, MKI67, CCNB1, PITPNM1, C9orf72, PCBP1, TCF20, ARL5B, HAUS5,
AGTPBP1, PRC1, FCRLA, SLC25A15, BIN3, PPA1, TMEM74B, NUP62CL, PRIMPOL, UBE2C, ALOX5, KLHDC8B, H1-3, HELLS, TXNDC12, PLEKHA8, CASP8AP2, EIF2S3B, RPSA2, KLHL23, DSN1, BCL2, MID1IP1, CCDC82, KDM5C,
H2AX, NFKB2, CHRNA5, TRIM71, PCYT1B, HAUS1, YWHAZ, CLEC18A, STMN1, NCAPH, UQCRC1, KIF6, ISYNA1, HMGN5, TUBG1, RAB8B, NDUFA2, CPSF3, CIP2A, ATP1B3, LRRC37A3, KLHL15, POLK, MMS19, FANCA,
OLFM3, DDIAS, PKMYT1, PDCD11, EXO1, CHCHD4, TIE1, EZH2, AASS, CDCA5, MBL2, TBCA, TLE1, TP53RK, ACOT7, TXLNG, RCOR2, PCDHA4, PHIP, RXRG, RAD21, FANCD2, LTC4S, ZC3H13, F8A3,
MCM10, VPS33A, RASAL2, XRCC3, CLIC6, BMF, HIRIP3, GDAP1, SLC5A6, CHCHD2, SLC25A3, ECM1, TEDC2, LSM7, MYCN, HNRNPD, NOTUM, SRGAP2C, STIL, PSCA, TMEM88, BRINP2, S100A3, COL22A1, ZHX2,
FBXO7, OLIG2, HDAC1, PIK3R6, TRABD2B, CDCA2, SLC25A13, CER1, COL9A2, GNG4, HNRNPC, IFTAP, TSACC, MSH2, TEAD2, HIP1, CLEC2A, PRKCSH, ALDH16A1, PMEL, VAMP8, ARHGEF40, SFXN2, ITGA9, PITPNM2,
MON1B, PEBP1, QRICH2, POTEI, ARHGAP40, RBM47, NT5C3B, DNMT1, H1-0, RBM10, HMGA1, MRPL23, DUSP5, NUP98, FOXP4, WDR62, BUB1, ZMYM1, CENPU, CYB5B, METTL3, ELOVL3, RDX, PDHA1, USP9X,
MCM7, GK, PFDN6, VPS72, BIRC5, RIC8B, EMILIN2, KIF14, ATP5MC2, MAT1A, GSR, SLC37A4, ADGRD1, TIMELESS, VWA2, POLGARF, POLI, FYTTD1, KIF22, IKZF1, ACOT9, PCTP, CST2, SHMT1, FLOT1,
ITGAV, CTCF, SIAH3, SMG7, CCKBR, SPTB, CDH23, DBF4B, HUWE1, PIMREG, GSTM1, MCM8, SLC26A6, OSBPL5, ZNF648, DYNLL1, HNRNPA1, ZNF488, LRCH3, SMN2, JARID2, DENND4B, PITRM1, SRGAP2B, RUMY2,
SMAD3, PARPBP, HEYL, NCOA5, ANP32B, ATE1, HS1BP3, GZMA, TMEM256, FANCI, SMARCA5, SPINK5, SERPINE2, DDX11, ATCAY, TSGA10IP, PQBP1, ARL6IP6, BCL2L12, ZNF558, CD93, TONSL, CLRN1, SUGT1, RMI2,
TTYH2, MKNK2, ZNF362, EME1, SLFN13, YEATS2, ARID3A, ZRSR2, RBMX, MYOM2, CEP128, NKAIN4, NASP, FNDC3A, RNASE1, E2F1, IFT25, APOBEC3B, MUS81, MYO19, SOCS6, ISOC1, CNTRL, SRSF10, CENPE,
CNRIP1, PRR11, DCX, GNAO1, CCDC18, GTF2H2C_2, DEPDC1B, TBL1X, MAD2L1, TRIM8, FANCG, ZNRF2, KIF21B, SMU1, BIN1, NUP37, CBLN1, DPF1, PUDP, KHK, CASK, IZUMO2, SNRNP25, HDAC6, SAMM50,
LPAR4, LRRK2, SLC25A40, SOX5, RCAN2, INTS8, PCNT, GTSE1, FAM222B, LDHB, MDC1, MIA, UBB, AURKA, GFRA2, VDAC1, CYFIP2, CTSB, GEMIN8, HMX1, ZFP28, RFXANK, DNAJC9, CPNE1, ECT2,
QARS1, PPP2R1B, ERH, ARAP3, BRCA1, MMRN1, POLG2, DHH, CLDN12, MIS18BP1, PCM1, ZNF695, RBL1, CHD4, DNMT3A, APLP2, C21orf58, PDIA4, GPSM3, SELENOK, CKS1B, DTX2, NPFFR2, CSF2RB, PCDHGC3,
AHCY, VSTM2B, GGH, UCN2, WNT10B, CDC25A, KCNJ2, WNT3A, CCNF, TEDC1, DSCC1, LRIG3, WNT2B, PWWP3B, GADD45G, CENPM, GSTP1, CCAR1, LGI1, FIGNL2, PCID2, RUSC1, TRAK1, NETO2, NCAPD2,
HPS3, PPP2R3B, VSIG10, H2BC9, SLC38A8, DOCK7, SAE1, KLHL42, PPIL1, CEP192, B3GNT2, TNMD, CDC25C, TRIOBP, RPL9, HSD17B7, EPB41L5, TRPV2, RRM1, USP11, EHMT2, DOCK4, KDELR2, TSPAN18, ZNF518B,
EFS, OAF, COL7A1, TRA2B, GRK6, NUDT5, TUBA1C, SEPSECS, HTATSF1, C1orf174, SOST, F8A2, ACYP1, METTL24, APAF1, NRM, NCAPG2, SNRPA, FDPS, DIP2A, CDCA7, ROPN1, SLC6A15, RASGRF1, HES4,
FGF13, KCNE3, LRIG1, TYMS, DCTPP1, ETNPPL, FADS2, DNAH9, NCAPD3, CSMD1, TPR, SACK1F, PTP4A1, CRLF1, MXD3, FAM111B, EPOR, XRCC1, ZCCHC3, TFAM, NUAK2, ZC3H18, CCR1, UBE2T, ERCC6L,
RUBCN, TMEM132E, PRDM1, ANKRD20A1, H2BC17, KIF20A, STMN2, KLRC2, CTPS1, PLS3, SVOPL, FMNL3, DHFR, MANF, BANP, PDE3A, DVL2, MYH14, DHPS, KCNS3, MSH6, KNTC1, HNRNPM, RIBC2, LINC02798,
NSD2, CHMP1B, MORC2, CDC45, SLITRK2, ARHGAP11A, ADA2, AMY2A, FEN1, AFAP1L2, CNTFR, PTTG1, E2F2, ZMYND8, C9orf40, RPS4X, L2HGDH, IQGAP3, SHKBP1, SMARCAD1, ASF1B, HNRNPH3, SEPTIN14, SLF1, CHEK2,
TP53TG3F, SUV39H2, P2RY1, FMOD, SLC25A37, CCDC88C, NEO1, THPO, CDC20, PFAS, CPVL, CPXM2, GSTO1, CHCHD3, MTHFD1, RRM2, TRIM67, EPHA7, CXCL14, HNRNPA1L3, STIP1, TMEM271, KPNA2, INCENP, HDGF,
FKBP3, NDC80, FRMPD2, TMEM97, H3C7, ANGPTL2, PRDX4, TK1, KIAA1755, PAX5, CCT7, VPS35, SYNE2, RAD51AP1, TTK, COL2A1, STK39, CLASP1, XPO1, VNN1, MAML3, RBMS1, RAG1, CENPF, HMGB2,
ARHGAP19, BARD1, LBR, IGSF11, CDCA8, NBPF14, GALE, PTCH1, CLDN6, WDR76, CEP41, CDCA3, PROSER2, GPR19, C1GALT1C1L, FGF8, NRARP, HSPD1, CEP152, JPT2, SERF1B, CDK1, CIAO2A, C5orf63, LXN,
SUPT16H, NDC1, MS4A2, CENPI, FMNL2, KLRF2, DNM1L, LPAR2, TUBB2B, CA2, MAF, CHEK1, REEP3, MTF2, ZIC3, NPPB, OTUD5, CDH15, TMEM123, CLDN14, ABRACL, FANCM, HNRNPL, VASH1, PPFIBP1,
PDE4D, RECQL4, RCC1, PTGES, PRKX, KHNYN, RANBP1, ILF2, FAM163A, CDK2, UPF3B, CPAP, NCAPG, NUTM2D, RPS26, GYG2, CHD7, RAB9A, PPT2, CEP43, RPS6KA6, TARS2, ACO1, CARD8, TRIM69,
ADCK1, SMCHD1, DLX4, OTX1, PPP4R4, AHSA1, OLIG3, CFDP1, FASTKD4, TFE3, DCAF15, NUP42, RASL11B, PKN3, SMC1A, SLC6A12, LIN28A, ASPM, GBGT1, SUPT3H, KIF18B, LMNB1, IGF2BP1, CMTM5, INPP5F,
ZNF71, RPUSD3, RFC4, ZNF638, SCLY, DOCK8, ZNF667, KHDRBS3, ATP5MC3, RPAIN, QSOX2, POTEF, POU5F1, PBX1, TRUB2, TRRAP, FAM184B, ZNF37A, TRMT61B, IL11, PAQR8, CENPN, RBBP4, CHTF18, CCDC34,
RAB5B, SEPTIN8, SH2D2A, PDK3, AURKB, CHKA, MLXIP, SRSF1, CREM, BAMBI, CUL7, SAPCD2, GMNN, EXOC3L2, RBM6, AKAP12, ARSL, POC1A, DROSHA, ERBB3, ATG10, CD4, CKS2, FAM217B, NRGN,
TANK, WDR4, FHIP1B, CSE1L, BAZ1B, NDE1, NFYA, DNAJC1, LDLRAD3, SC5D, CXCL5, MOB3B, FIGNL1, ZNF619, SERPINA5, ZNF90, RIMS2, SEPTIN6, THOC3, INAVA, ZWINT, PDE9A, ID3, CCDC33, CEP55,
MCM6, ZNF74, GAB2, CHST15, SPC24, RAD54L2, TOP2A, MGME1, SPTSSA, PCYOX1, HEY2, ZDHHC11B, RASA2

Study: GSE162892
